# Cell-essential genes in KYSE-150

Organism: Homo sapiens
Source: BioGRID ORCS
Library: CRISPRn targeted epigenetic regulator library (Wöhrle, 2019) (CRISPRn, knockout, Cas9)
Format: Pool, negative selection
Genes scored: 179
Analysis: Robust-rank aggregation (RRA)
Hit criterion: Score.1 (RRA score) < -0.5
Study: Ehrenhöfer-Wölfer K (2019), PMID 31406271

Hits (75):
- BRD4 (bromodomain containing 4): RRA score -8.42
- GTF3C4 (general transcription factor IIIC subunit 4): RRA score -5.43
- KDM4C (lysine demethylase 4C): RRA score -5.41
- ELP3 (elongator acetyltransferase complex subunit 3): RRA score -5.14
- PRMT5 (protein arginine methyltransferase 5): RRA score -5.06
- CHD4 (chromodomain helicase DNA binding protein 4): RRA score -5.02
- INO80 (INO80 complex ATPase subunit): RRA score -4.89
- NSD1 (nuclear receptor binding SET domain protein 1): RRA score -4.74
- SETD1B (SET domain containing 1B, histone lysine methyltransferase): RRA score -4.31
- POLR2A (RNA polymerase II subunit A): RRA score -4.31
- HDAC3 (histone deacetylase 3): RRA score -4.28
- KAT5 (lysine acetyltransferase 5): RRA score -4.27
- SETD1A (SET domain containing 1A, histone lysine methyltransferase): RRA score -4.26
- KDM8 (lysine demethylase 8 (putative)): RRA score -4.24
- CDK9 (cyclin dependent kinase 9): RRA score -4
- EP400 (E1A binding protein p400): RRA score -3.75
- TAF1 (TATA-box binding protein associated factor 1): RRA score -3.42
- KAT8 (lysine acetyltransferase 8): RRA score -3.37
- RPL9 (ribosomal protein L9): RRA score -3.24
- RPA3 (replication protein A3): RRA score -3.07
- BAZ1B (bromodomain adjacent to zinc finger domain 1B): RRA score -3
- SRCAP (Snf2 related CREBBP activator protein): RRA score -2.99
- SETD2 (SET domain containing 2, histone lysine methyltransferase): RRA score -2.98
- NAT10 (N-acetyltransferase 10): RRA score -2.87
- KDM3B (lysine demethylase 3B): RRA score -2.67
- KMT5A (lysine methyltransferase 5A): RRA score -2.56
- TTF2 (transcription termination factor 2): RRA score -2.49
- CDK1 (cyclin dependent kinase 1): RRA score -2.48
- PRMT1 (protein arginine methyltransferase 1): RRA score -2.47
- KAT2A (lysine acetyltransferase 2A): RRA score -2.4
- EP300 (EP300 lysine acetyltransferase): RRA score -2.35
- PCNA (proliferating cell nuclear antigen): RRA score -2.25
- BRD8 (bromodomain containing 8): RRA score -2.17
- BRD9 (bromodomain containing 9): RRA score -2.08
- ATAT1 (alpha tubulin acetyltransferase 1): RRA score -2
- HDAC6 (histone deacetylase 6): RRA score -2
- BPTF (bromodomain PHD finger transcription factor): RRA score -1.99
- CHD8 (chromodomain helicase DNA binding protein 8): RRA score -1.84
- HDAC1 (histone deacetylase 1): RRA score -1.81
- KAT7 (lysine acetyltransferase 7): RRA score -1.8
- CHD1 (chromodomain helicase DNA binding protein 1): RRA score -1.68
- SMARCA4 (SWI/SNF related BAF chromatin remodeling complex subunit ATPase 4): RRA score -1.64
- RPL23A (ribosomal protein L23a): RRA score -1.64
- SIRT1 (sirtuin 1): RRA score -1.59
- CHD2 (chromodomain helicase DNA binding protein 2): RRA score -1.56
- SETDB1 (SET domain bifurcated histone lysine methyltransferase 1): RRA score -1.47
- HDAC7 (histone deacetylase 7): RRA score -1.39
- PHF2 (PHD finger protein 2): RRA score -1.39
- KDM1A (lysine demethylase 1A): RRA score -1.31
- JMJD6 (jumonji domain containing 6, arginine demethylase and lysine hydroxylase): RRA score -1.28
- CHD6 (chromodomain helicase DNA binding protein 6): RRA score -1.26
- TET3 (tet methylcytosine dioxygenase 3): RRA score -1.19
- BRPF1 (bromodomain and PHD finger containing 1): RRA score -1.17
- EHMT2 (euchromatic histone lysine methyltransferase 2): RRA score -1.16
- ASH1L (ASH1 like histone lysine methyltransferase): RRA score -1.15
- PRMT7 (protein arginine methyltransferase 7): RRA score -1.1
- ZMYND8 (zinc finger MYND-type containing 8): RRA score -1.07
- DOT1L (DOT1 like histone lysine methyltransferase): RRA score -0.99
- KMT2D (lysine methyltransferase 2D): RRA score -0.968
- BAZ2A (bromodomain adjacent to zinc finger domain 2A): RRA score -0.96
- ATRX (ATRX chromatin remodeler): RRA score -0.957
- JMJD7 (jumonji domain containing 7): RRA score -0.954
- TRIM28 (tripartite motif containing 28): RRA score -0.919
- HIF1AN (hypoxia inducible factor 1 subunit alpha inhibitor): RRA score -0.891
- KDM2B (lysine demethylase 2B): RRA score -0.874
- SETD6 (SET domain containing 6, protein lysine methyltransferase): RRA score -0.843
- EHMT1 (euchromatic histone lysine methyltransferase 1): RRA score -0.74
- CECR2 (CECR2 histone acetyl-lysine reader): RRA score -0.674
- NSD2 (nuclear receptor binding SET domain protein 2): RRA score -0.657
- NCOA2 (nuclear receptor coactivator 2): RRA score -0.605
- KAT6A (lysine acetyltransferase 6A): RRA score -0.573
- PADI4 (peptidyl arginine deiminase 4): RRA score -0.566
- BRD3 (bromodomain containing 3): RRA score -0.541
- SMYD3 (SET and MYND domain containing 3): RRA score -0.525
- KDM5C (lysine demethylase 5C): RRA score -0.505

Cells: KYSE-150 (Esophageal Squamous Cell Carcinoma Cell Line)
Setup: Timecourse, 18 Doublings
Phenotype: cell proliferation
